TH
Homo sapiens, Enrichr library LINCS L1000 CRISPR KO Consensus Sigs

Set type: genes differentially expressed after knockdown, knockout, mutation or overexpression of the named gene
Resource: https://maayanlab.cloud/sigcom-lincs/#/Download

Up-regulated or higher (246):
ABCC4, ACADM, ACAT2, ADAM9, ADCY2, ADIRF, AKAP8, ALCAM, ANGPT1, ANKMY2, ANXA1, APIP, APOC1, AQP1, ARHGAP29, ASPH, ATF1, ATP1A2, ATP6V1D, BBOF1, BCAS2, BCL11A, BEX1, BEX4, BMP4,
BMX, BTG3, CA2, CA4, CASP2, CAV1, CAV2, CCNE2, CCNG1, CD200, CD302, CD36, CD52, CD83, CD99, CDCA4, CDKN2C, CEBPA, CEBPG, CEP70, CETN2, CFD, CHAC1, CHN1, CIAO3,
CITED2, CKB, CLC, CLCA4, CLEC2B, CLU, CNN3, COL4A3, COMMD8, COPS4, COX7B, CPA3, CRELD2, CSRP2, CSTA, CTSG, CYB5R4, CYBRD1, CYP4B1, DCK, DCXR, DEFA4, DHRS3, DKK1, DNAJB9,
DNAJC9, DPM1, DYNLT1, EAF2, EAPP, EFEMP1, EFHC1, EFHC2, EIF2AK1, ELANE, ELOVL5, ENPP4, ENY2, EPHA4, ESM1, EVI2A, EZR, FABP4, FADS1, FASN, FASTKD3, FBXO11, FBXO5, FHL1, FKBP1B,
FLT1, FOLR1, FOXF1, FOXF2, FRZB, FST, FSTL1, FZD6, GJA1, GNG10, GNG11, GOLT1B, GPR37, GPX3, GREM1, HADH, HAT1, HERPUD1, HEY1, HHEX, HOXD1, HPGD, HPGDS, HSDL2, HTRA1,
IDH1, IDI1, IFT52, IFT57, ISL1, ITGAE, ITGB3BP, JCHAIN, KCNJ2, KRT19, LAMP3, LEPR, LIPA, LMO2, LOX, LRRC17, LSM6, LTBP1, LXN, LY96, MAD2L1, MAGEH1, MAOA, MAP2K6, MAT2B,
MBOAT7, MCFD2, MDFIC, MED28, METTL5, MGAM, MID1IP1, MOAP1, MPO, MREG, MRPL49, MS4A3, MSMO1, MXI1, NCOA3, NDFIP1, NDN, NDUFAB1, NDUFB3, NDUFB5, NDUFB6, NDUFS4, NMU, NNMT, NQO2,
OIP5, ORC4, OXCT1, PAK2, PAQR3, PCLAF, PCLO, PDCD10, PDP1, PFDN4, PFDN5, PID1, PKIA, PLEKHF2, PLN, POLE2, PPA2, PPP1CB, PPP1R3C, PPP2R3A, PRDX2, PRDX3, PRG2, PRKACB, PRKAR2B,
RBX1, RGCC, RGS10, RGS5, RPA3, RPS4Y1, SAMSN1, SC5D, SCD, SKP1, SLC25A24, SLC38A2, SPC25, SREBF1, SRGN, ST13, STMN2, STOM, STXBP2, TAL1, TBC1D9, TCEAL9, TIMM8B, TMEM126B, TMEM14B,
TMEM47, TMEM50B, TMSB15A, TMT1A, TNNT1, TOX, TPRKB, TPSAB1, TRAPPC2L, TSPAN7, TXNDC9, UBE2B, UBE2E3, UGCG, VRK1, WASF1, YPEL5, ZBTB18, ZDHHC6, ZNF331, ZNF423

Down-regulated or lower (244):
VEGFA, LAMC2, COPS7A, GLDC, KRT14, CNOT4, ADGRE5, HIP1R, TRIO, MYO1E, IL2RB, CTSE, EMILIN1, CALB1, ATF5, TAOK3, KANK1, DUSP4, GPR171, KRT17, COL16A1, KCNN2, SMAD3, TIMM17B, LIPG,
ATP8B1, PDZK1IP1, IFIT3, ZNF185, SIGLEC1, E2F2, TNFRSF1A, PLOD3, SIRT3, CREB3L1, RHBDF2, FAM53B, ZYX, CYP1B1, DNAJC12, GZMB, DNAJC7, JMJD6, SERPINA1, RELB, AGR2, ENO1, TRIP6, CX3CR1, TRAPPC3,
SLC22A1, ZMAT3, KLRK1, INPP4B, FCGBP, RNASET2, ACTN4, SFRP4, IPO13, TFF1, ACIN1, DSP, CEACAM5, PYGB, PHLDA1, LAD1, MAD1L1, CTPS1, SFRP1, GREB1, MMP1, ITK, BUD23, PARP12, SOX4,
UPP1, HSPA1A, GPX2, GPRC5A, NKG7, TCN1, SYNGR3, EGR2, MVP, GABARAPL1, TM4SF1, AUTS2, LRP4, IRF7, GZMH, SIDT2, LMNA, SERPINA5, SEMA4D, CLSTN3, ANO1, KLF4, MPHOSPH8, IRF9, PRF1,
TAP2, SCGB2A2, LAMB3, LGALS4, KYNU, PLEKHB1, EPHB3, OPN3, SLC67A1, PCSK1N, KLF6, DNAJC1, NCALD, CD8A, NCOR2, KIF13B, GNL2, CDKN1A, NOP2, SLC12A2, MUC5AC, NPIPB3, MUC5B, CTSW, GTF3C1,
APOD, TGFBI, PPM1H, FAIM2, RRAGA, NFE2L3, CCND2, AKR1B10, SLC27A2, MMP7, ATP6V0E2, HELZ, CD247, FBP1, CD320, CDC25B, TAP1, MAP7, GNLY, OASL, TNFRSF10B, PLCB4, FMOD, PEBP1, PSCA,
MPRIP, RNF128, HERC6, ECM1, TGFBR3, TEAD4, CXCL10, CYP1A1, MLXIP, RHOC, CADM1, ABCA2, GRIA2, IL32, MMP12, PSPC1, IFITM1, OAS2, COL4A2, ISLR, FUS, SERPINB5, TCAF1, MX1, LSR,
S100A11, ALB, COL15A1, SMARCA2, ADO, CD81, EGR1, YBX3, LAMP1, GALNT3, PUM3, SH3YL1, ME3, IFI27, WT1, PHLDA2, IL2RG, NTRK2, CXCL11, SLC6A14, COG7, CLIP2, SPATA20, TFF3, TRIB2,
CXCL2, PCDH9, OAS3, PRKCA, CXCL5, GCNT3, OGN, MACF1, TFF2, DIO1, SULT1C2, LAMB1, AZGP1, RBM34, COL9A3, ECPAS, GAREM1, GBP1, IL1RN, MARCKSL1, SERPINA3, KRT7, IFI44L, NOTCH2NLA, CACNA1D,
C1RL, MIA, DPP6, CLTB, TESC, IFIH1, TSPAN8, PLOD1, GBP2, MUC13, LGALS3BP, XPO7, UBA1, VPREB1, CCL5, RET, PMEPA1, ANXA6, LY6E
